# GALR3

Organism: Homo sapiens
Source: CM4AI KOLF21J CRISPRi Gene Perturbation Atlas, Harmonizome

Up-regulated genes (292):
ABCA10, ABCA4, ABRA, ACAD9, ACOT1, ACTR3C, ADAP2, ADH6, ADTRP, AGBL5, AGTR1, ALOXE3, ALX1, AMIGO1, APOA1, AQR, ARSH, ASMT, ASTL, ATG2B, ATOH1, ATP6AP1, AVP, BAG6, BEAN1,
BFSP2, BHLHA9, BMP5, BMP8A, BPI, BRF2, BTN1A1, C12orf60, C13orf46, C19orf67, C1orf116, C1orf162, C1QL4, C2CD4B, C3orf80, C5, C6orf52, CACNA2D4, CACNG3, CACUL1, CASQ1, CATSPERH, CBLIF, CCDC154, CCDC160,
CCDC185, CCDC194, CCR3, CD1D, CD53, CD63, CD79A, CDADC1, CES3, CFAP65, CIST1, CLEC20A, CNPY3, COLGALT1, CPA2, CPLANE2, CSDE1, CXCL2, CYP2C8, CYP3A43, DCLK3, DMRTB1, DNAAF2, DPEP2, DRD4,
DYNC2H1, DZIP3, EBI3, EDN2, EDNRA, EGLN3, EHF, EIF4EBP3, ELOVL5, EPCIP, EXOC7, F7, FAM111B, FCAR, FGD2, FGFBP1, FLI1, FUT3, FUT6, GABRD, GABRR3, GALR2, GBA3, GCGR, GCM2,
GFY, GJA3, GJD2, GJD3, GNAQ, GOLGA8K, GPBAR1, GPC1, GPR26, GRM6, H1-6, H2BC11, H3-7, H3C13, HAMP, HEPACAM, HSPB6, IARS2, IFNL4, IGFBP7, IL6, IRX4, ITGA11, ITIH4, ITK,
JAG2, KCNH3, KCNT1, KHDC3L, KIF12, KLF13, KLK3, KRTAP5-11, LBHD1, LHX1, LHX6, LILRA6, LKAAEAR1, LORICRIN, LRG1, LRRC10B, LRRC36, LRRC57, LRRC66, LYPD6B, MAP6, MAPK11, MAS1, MBD3L3, MEIOB,
MINAR2, MMD2, MRC1, MROH5, MRPL14, MRPL4, MTREX, MYF6, MYO1G, NANOS2, NBPF8, NCR3LG1, NDUFA11, NEIL1, NKAIN4, NME5, NPM2, NRSN1, NXPH3, OASL, OR10A6, OR2A25, OR3A1, OTUD3, PALS1,
PARVG, PATE1, PAX3, PCDHA13, PCDHA3, PCDHA8, PDCL2, PDE7B, PECAM1, PGBD4, PGR, PHIP, PJA2, PNLIPRP3, PNPLA7, POPDC2, POTEC, POTEE, POTEF, PPHLN1, PPP2R5A, PRIMPOL, PROK2, PRPSAP2, PRR15L,
PRR35, PRRG2, PSPN, PTCRA, PTGER2, PTGS2, PTH1R, PTP4A1, PTPN20, RAB4B, RAD21L1, RAPSN, RASSF10, RBKS, REEP5, RELCH, RHBG, RHCE, RNPS1, RPL19, RUNDC3B, RUNX3, SAPCD1, SAXO6, SCIMP,
SCRT1, SELL, SEMA3G, SEPHS1, SFXN3, SGPP2, SH3BP2, SLC16A7, SLC46A3, SLC5A9, SLC6A1, SLC6A17, SLC6A2, SLC7A9, SPAAR, SPIN4, SPMIP8, SPRR2F, SSR2, STARD6, STK16, STXBP5, STYXL2, SULT1A3, SUSD5,
SV2C, TACSTD2, TAF2, TBC1D10C, TBC1D3I, TBCE, TDRD6, TEAD1, THEM5, THSD8, TLR5, TMED6, TMEM121, TMEM45B, TMPRSS12, TMPRSS7, TNC, TNIP3, TNR, TOMT, TPBGL, TPPP3, TTLL13, UBE2QL1, UFSP1,
UGT2B15, UPP2, VCX, VLDLR, VSTM5, WDR3, WDR76, WNK4, WNT3A, ZMYND15, ZNF234, ZNF436, ZNF541, ZNF708, ZNF728, ZNF99, ZPLD1
